Gene set: BRD-K25737009_-666_LOVO_6.0_h_40.0_um
Species: Homo sapiens
Database: Harmonizome dataset LINCS L1000 CMAP Signatures of Differentially Expressed Genes for Small Molecules
Set type: small molecule perturbation
Association: gene-small molecule associations by differential expression of gene following small molecule perturbation
Measurement: gene expression by L1000 assay

Increased expression (164):
1060P11.3, AARS1, ADO, AGR2, AKR1C1, AKR1C2, AKR1C3, ANXA1, APOBEC3B, ARHGEF2, ARMCX3, ASNS, ATF3, ATF4, ATF6, ATP2B1, BAG3, BAMBI, BEX1, BTG1, C5AR1, CARS1, CBR3, CBS, CCDC92,
CD163, CD55, CEBPB, CEBPD, CEBPG, CFP, CHAC1, CHIC2, CTH, CXCL2, CXCL3, CXCL8, DDIT3, DDIT4, DENND5A, DMAC2L, DNAJB2, DNAJB9, DNAJC12, DUSP1, EIF2S2, EIF4EBP1, EIF5, F2RL1, FHL2,
FKBP14, FOLR1, FOSL1, GADD45A, GADD45B, GARS1, GFPT1, GLRX, GNAS, GPRC5A, GRB10, GTPBP2, H1-0, HBEGF, HERC6, HERPUD1, HMOX1, HOXB6, HSPA6, HYOU1, IER3, IFI27, IFI44, IFI44L, IFI6,
IFIH1, IFIT1, IFRD1, IL1RAP, INHBE, IRS2, ISG15, ISG20, JAG1, JUN, KDELR3, KLF4, KRT17, KRT7, KYNU, LAMA3, LAMB3, LAMC2, LAMP3, LARP6, LIMCH1, LMO4, LPL, MAFF, MAP1LC3B,
MARS1, MICAL2, MMD, MSLN, MUC5B, MX1, MX2, MXI1, NFIL3, NFKBIA, NIBAN1, NR4A2, NUPR1, OAS1, OAS2, OAS3, PCK2, PDGFC, PECR, PHLDA1, PLAUR, PLEC, PMAIP1, PPP1R15A, PRSS2,
PSAT1, PTGS2, PYCR1, RELB, RHOF, RIGI, RIOK3, RND1, RRP12, RSAD2, S100P, SARS1, SEC24A, SFTPB, SHMT2, SIK3, SLC35F2, SLC3A2, SLC7A11, SMOX, SNX11, SQSTM1, TARS1, TESC, TMEM100,
TNFAIP3, TNFRSF10B, TNIP1, TREM1, TSC22D3, TSPAN8, UGDH, UPP1, USP18, VEGFA, WARS1, XBP1, XPOT, ZW10

Decreased expression (70):
- AGTR1 (angiotensin II receptor type 1)
- ANKRD36B (ankyrin repeat domain 36B)
- ANXA2 (annexin A2)
- ARHGDIB (Rho GDP dissociation inhibitor beta)
- ATP10D (ATPase phospholipid transporting 10D (putative))
- BCL11A (BCL11 transcription factor A)
- C1S (complement C1s)
- CALR (calreticulin)
- CAV1 (caveolin 1)
- CCND1 (cyclin D1)
- CD24 (CD24 molecule)
- CD59 (CD59 molecule (CD59 blood group))
- CD81 (CD81 molecule)
- CLIC3 (CLIC family member 3)
- CLU (clusterin)
- CRABP2 (cellular retinoic acid binding protein 2)
- CST6 (cystatin E/M)
- CTSO (cathepsin O)
- CXCL12 (C-X-C motif chemokine ligand 12)
- CXCL9 (C-X-C motif chemokine ligand 9)
- DYNLT3 (dynein light chain Tctex-type 3)
- EFEMP1 (EGF-like fibulin extracellular matrix protein 1)
- ENPP2 (ectonucleotide pyrophosphatase/phosphodiesterase 2)
- FCER1A (Fc epsilon receptor Ia)
- FGFR3 (fibroblast growth factor receptor 3)
- FLRT2 (fibronectin leucine rich transmembrane protein 2)
- GALNT11 (polypeptide N-acetylgalactosaminyltransferase 11)
- GPM6B (glycoprotein M6B)
- GPNMB (glycoprotein nmb)
- GUCY1A1 (guanylate cyclase 1 soluble subunit alpha 1)
- GZMA (granzyme A)
- GZMB (granzyme B)
- GZMK (granzyme K)
- HMGB1 (high mobility group box 1)
- HOXA10 (homeobox A10)
- IKZF1 (IKAROS family zinc finger 1)
- KANK1 (KN motif and ankyrin repeat domains 1)
- KANK2 (KN motif and ankyrin repeat domains 2)
- KCTD12 (potassium channel tetramerization domain containing 12)
- LOC100505650
- MAN1A1 (mannosidase alpha class 1A member 1)
- MAN1C1 (mannosidase alpha class 1C member 1)
- MDFIC (MyoD family inhibitor domain containing)
- MPZL1 (myelin protein zero like 1)
- OLFM1 (olfactomedin 1)
- PDE4B (phosphodiesterase 4B)
- PDZK1IP1 (PDZK1 interacting protein 1)
- PMEL (premelanosome protein)
- PODXL (podocalyxin like)
- POSTN (periostin)
- PRDX2 (peroxiredoxin 2)
- PTCH1 (patched 1)
- PTGDS (prostaglandin D2 synthase)
- PTPRZ1 (protein tyrosine phosphatase receptor type Z1)
- PYCARD (PYD and CARD domain containing)
- RASGRP1 (RAS guanyl releasing protein 1)
- RRP1B (ribosomal RNA processing 1B)
- S100A7 (S100 calcium binding protein A7)
- S100A8 (S100 calcium binding protein A8)
- SDC1 (syndecan 1)
- SEPTIN10 (septin 10)
- SERPINB3 (serpin family B member 3)
- SERPINF1 (serpin family F member 1)
- SLC5A6 (solute carrier family 5 member 6)
- STMN1 (stathmin 1)
- TCF3 (transcription factor 3)
- TCF4 (transcription factor 4)
- TMEM243 (transmembrane protein 243)
- TNFRSF11B (TNF receptor superfamily member 11b)
- TNS3 (tensin 3)
